Organism: Mus musculus
Source: Enrichr library RNAseq Automatic GEO Signatures Mouse
Set type: genes differentially expressed between conditions of a GEO RNA-seq study

Up-regulated or higher (250):
Hsp90aa1, Sesn2, Eef2, Mfap4, Eif4ebp1, Grk5, Prelid1, Cfh, Pam, Gpc1, Zxda, Ppp1r15a, Dync1li1, F2r, Art4, Npr3, Ptpn11, Atoh8, Serpinb6b, Mfge8, Psmd8, Gm15500, Asns, Hspb8, Tubb3,
Rassf6, Tgfb2, Atf4, Ldha, Ddit4, Dcxr, Actn1, Prnp, Tnfrsf12a, Stbd1, Eln, Mars1, Gria3, Ptgis, Mthfd2, Krt80, Mgp, Extl1, Eif3l, Casq1, Slc2a1, Rpl3, P3h2, Eif3j1, Zyx,
Ankrd1, Eif6, Fstl3, Slc7a5, Mtch1, Nppa, Thbs4, Acer2, Gm10233, Phlda3, Atp6v0e2, Xirp1, Arrdc3, Tent5a, Ephx1, Tpi1, Tagln, Rpl4, Adam9, Bmp6, Anxa1, Fads3, Bdnf, Col9a2, Lrrc24,
Il4ra, Krt18, Eif3c, Psma6, Hexa, Adamtsl2, Myl1, Angptl7, Lrp5, Spry1, Ccn2, Cilp, Slc16a3, Ninj1, Bgn, Psat1, Qsox1, Fzd2, Hspb1, Efhd2, Nars1, LHFP, Col8a1, Fstl1, Fam180a,
Dpep1, Atf5, Pck2, Otulin, Nrg1, Col5a2, Eif2s2, Fam117b, Serpina3n, Sqstm1, Csrp2, Aars1, Cyb561, Psmc1, Rpl34, Aldh1a1, Cebpd, Cyp1b1, Fat1, Cp, Tgm2, Hspb7, Tmtc1, Fxyd6, Bnip3,
Aldh18a1, Fbln5, Gyg1, Rab20, Gdf15, Tuba1b, Tmed3, Maff, Mybpc2, Nppb, Serpinb6a, Glul, Gnao1, Psmd13, Bcl2l1, Hspb2, Ttll7, Postn, Aspn, Entpd1, Itgb5, Plscr1, Cdkn1a, Gabarapl1, Clic5,
Csrp1, Lmo4, Scn1b, Cthrc1, Loxl3, C1qtnf6, Map1a, Wsb2, Ahsg, Phf10, Csdc2, Ace, Rbp1, Gm38356, Uck2, Fmo2, Igfbp3, Ccn5, Bambi, Phgdh, Tuba1a, Des, Sh3bp4, Lyz2, Xirp2,
Dpysl3, Gab2, Smad6, Pgk1, Ddr1, Errfi1, Atp6v1b2, Fibin, Ube2g2, Serpinb1c, Trp53inp1, Cct5, Fbln2, Fhl1, Vwf, Fkbp5, Eya2, Tcta, Fgf21, Mfap5, Zbtb16, Art3, Trim47, Adm2, Spcs1,
Ltbp2, Aen, Adamts2, Rasl11b, Mcrip1, Trib3, Slc3a2, Tm2d2, Sars1, Tmem97, Edn1, Gpx3, Pcdhga8, Lars1, Shmt2, Scap, Pakap, Xdh, Ier3, Cnppd1, Lox, Proser2, Atxn10, Pfkp, Adamts20,
Ackr4, Stc2, Pon2, Gars1, Fam20c, Thsd7a, Eif3h, Ctsd, Pdgfrl, Carmil1, Pmepa1, Rtn4, Dnpep, Tfdp2, Rab5if, Ccnd2, Npc2, Tuft1, Synpo2l, Ccn1, Itgbl1, Slc6a8, Ykt6, Sfrp1, Acta1

Down-regulated or lower (250):
Cux2, Neurl1b, Pla2g5, Pik3c2b, Tmem82, Iigp1, Rasgrp3, Plxnb1, Rbpj-ps3, Kit, Ifi203, Ryr2, Lypd2, Gpcpd1, Ifi203-ps, Ganc, Ggnbp1, Plekhh1, Rarb, Pcdhgb7, Zscan26, Ank2, Mpped2, Mndal, Srsf6,
Rxrg, Carns1, Slc35e2, Asb15, Tbc1d4, RP23-220F20.2, Tmem72, Alpk1, Klhl23, Nes, Zfp781b, Intu, Rbfox1, Ret, Tcea3, Tra2a, Sned1, Tstd2, Erc1, Bri3bp, RP23-385F3.1, Gm28661, Abcc8, Reep1, Chpt1,
Aplnr, Luc7l, Ccnt2, Zfp827, AW822252, Trpc3, Mdm4, Nrp2, Creb5, Lenep, Dsc2, Scarf1, Ercc6, Papln, Zfp629, Phkg1, Psme1, Gm13237, Cmss1, Slc47a1, Tafa3, Pitpnc1, Mfn1, Gpr22, Rbm12b1,
Ccdc69, Rabgap1l, RP24-502D8.3, Fsd1l, Cdh23, Zfhx2, Ccdc88c, Tmem181b-ps, Hells, Ttll1, Agtpbp1, Myo5c, Vtn, Rp1, Fbp2, Clcn1, Rmnd1, Lrrc3b, AC109138.1, Arhgap18, Efr3b, Rif1, Krt222, Kcnj3, Nav2,
Fign, Syde2, Antxr2, Crhr2, Timeless, Aqp4, Plekha6, Rbm20, Plxnd1, Adam1a, Ces1d, Slc2a4rg-ps, Tesc, Etl4, Gimap8, Eci1, GM20721, Bcl6b, Limch1, Dis3l, Hmcn2, Strip2, Efnb3, Plekha5, Epha4,
Lrrc39, Itgb6, Etfb, Fitm1, Nckap5, Tet1, Myh7b, Phf24, Kcnd2, Zkscan3, Tia1, Adamts19, Myo19, Nr3c2, Kcnip2, Phyhip, Dach1, Gca, Zfp612, Akr1c14, Magi3, Asb14, Ybx2, Gm10118, Kcnj2,
Nup210, Tspan13, Qtrt2, Xndc1, Abcc9, Gm11225, Mterf4, Adamts7, Nav3, Zfand4, Lrrc4b, Rtn4r, Hopx, Akap5, Pdzrn4, Chchd7, Scn4a, Asxl2, Lmo7, Pcdhgb4, St8sia4, Mycn, Rbm12b2, Smtn, Ccnd1,
Baz1b, Zfp383, Ccdc141, Mmd, Slc28a2b, Prnd, Pcdh17, Ppp1r9a, Camk2a, Sybu, F830016B08Rik, Grm1, Aldh5a1, Per3, Ppargc1b, Nhsl1, Msantd2, Ppip5k2, Pde1c, Ky, Wnk2, 5830417I10Rik, Dok4, Cmya5, Gm14391,
Cox7a1, Ift122, Entpd5, Acadm, 6820408C15Rik, Kcp, Pcp4l1, Sox7, Ca8, Fbxw7, Slc38a3, Malt1, Pirt, Dcun1d2, Zfp14, Slc36a2, Kitl, Lsmem1, Pcdhga6, Metap1d, Cpeb3, Gbp2b, Duox1, Prr29, Zfp950,
Tmem25, Kcnn2, Gm3558, Itgb1bp2, Lrrfip2, Rpl34-ps1, Gvin2, Rps6kl1, Slc25a19, Asb10, Mtss1, Txlnb, Auts2, Itga6, Kcnj5, Gm5900, Ablim2, Rgs2, Zgrf1, Myo1b, Whrn, Numb, Cd101, Zfp692, Sox6

Gene set: Hnrnp Normal Pre-Mrna Postnatal GSE68178 1
Study: GSE68178
